Silenced gene: ARHGEF25
Species: Homo sapiens
Database: CM4AI KOLF21J CRISPRi Gene Perturbation Atlas, Harmonizome

Up-regulated genes (241):
ADAM33, ADGB, AFF3, AGBL3, AGO1, AKAIN1, ALDOB, ALPG, ANGPT4, APLNR, APOH, AQP7, ARMC6, ARMS2, ATP13A5, AZU1, BATF, BDKRB1, BHLHA9, BSX, C16orf54, C1orf105, C5AR1, CAPNS2, CAPZA3,
CARD6, CASQ1, CATSPER3, CCR6, CDKL5, CFB, CFHR2, CHI3L2, CHRNB3, CHRND, CIROZ, CLEC20A, CLEC6A, CMPK2, CPA2, CPLX4, CSAG1, CST7, CTAGE9, CTXND2, CXCR6, CYP1A1, CYP26B1, CYP2A13, DACH1,
DCST2, DNAAF8, DNAJC1, DOT1L, DYNC2LI1, EBF2, EDN1, EIF2S3B, ENKUR, ERAS, ERVV-2, EYA4, F2, FAM216B, FAM240A, FBXW9, FGF18, FGF7, FOXA2, FOXR1, FPR1, GNAS, GOLGA8K, GPATCH2, GPR149,
GPR37L1, GPR6, GRB2, GRID2IP, GSTT2B, H2AX, H3-5, H3-7, H4C12, HGFAC, HHIPL2, HNF1B, HOMER2, HPD, HTR1B, ICAM2, IL1R1, IL1RN, IL27, INSM1, KCNJ1, KCNQ4, KIFC2, KLHDC2, KLK15,
KLK2, KLK6, KNOP1, LBX2, LDB3, LGALS9, LIMS3, LOC124900192, LRRC71, LRRC73, LYPD5, MAEL, MAP3K4, MAST3, MB, MEIG1, MERTK, MSX1, MUC17, MVD, MYBBP1A, MYBPHL, MZB1, NAT16, NDP,
NEK8, NFAT5, NHLH1, NKPD1, NLRP11, NPAS4, NPHP4, NPIPA3, NPR3, NR1H4, NRAS, NRROS, NUDT18, NXF2B, NXPH3, OGT, OOSP4B, OR1B1, OR2A42, OR2B6, OR4D9, OR9Q1, OTOR, OTUB2, OVOL3,
P2RX1, P2RX2, P2RX3, PARVG, PCDHB10, PCDHGB3, PCDHGB5, PEX5, PLAAT4, PLOD3, PLXND1, PNMA6F, PPARGC1A, PPP1R27, PRB4, PRICKLE4, PROS1, PRSS37, PSAPL1, RETREG1, RGS17, RNF222, RRAD, RSAD2, RTN4RL1,
S100A1, S100A2, SAG, SCEL, SDR9C7, SELE, SERPINB8, SERPINE1, SERPINF1, SERTM1, SGCG, SH2D1B, SHISA7, SLC27A5, SLC2A7, SLC4A9, SLC5A11, SLC6A17, SLC6A2, SLC7A1, SLC7A9, SLC9C2, SMIM22, SPG7, SPMIP8,
SPNS3, SPRR2A, SPRR2E, SPSB2, SSC5D, STARD13, SYNE3, SYNGR4, SYTL3, TAS2R46, TBC1D28, TBX15, TCEA3, TCF23, TEPSIN, TERF1, TEX29, TIAL1, TIGD3, TLR7, TMEM275, TMEM278, TMIE, TMX2, TNFRSF13B,
TRAP1, TRIM54, TRIM55, TRPC7, TRPV3, TTC23, TULP4, TYR, UFSP2, URAD, WDR18, WDR87, XKR3, ZCWPW1, ZNF835, ZNF98
